Organism: Homo sapiens
Source: Harmonizome dataset LINCS L1000 CMAP Signatures of Differentially Expressed Genes for Small Molecules
Set type: small molecule perturbation
Association: gene-small molecule associations by differential expression of gene following small molecule perturbation
Measurement: gene expression by L1000 assay

Increased expression (91):
- 1060P11.3
- A2M (alpha-2-macroglobulin)
- ABCA1 (ATP binding cassette subfamily A member 1)
- ADD3 (adducin 3)
- ADGRL4 (adhesion G protein-coupled receptor L4)
- ANGPT2 (angiopoietin 2)
- ARID5B (AT-rich interaction domain 5B)
- CAV1 (caveolin 1)
- CCL20 (C-C motif chemokine ligand 20)
- CD44 (CD44 molecule (IN blood group))
- CD9 (CD9 molecule)
- CD93 (CD93 molecule)
- CDK14 (cyclin dependent kinase 14)
- CFB (complement factor B)
- CHST1 (carbohydrate sulfotransferase 1)
- CIAO3 (cytosolic iron-sulfur assembly component 3)
- COL11A1 (collagen type XI alpha 1 chain)
- COL5A2 (collagen type V alpha 2 chain)
- CPE (carboxypeptidase E)
- CXADR (CXADR cell adhesion molecule)
- DEFA5 (defensin alpha 5)
- DEPP1 (DEPP autophagy regulator 1)
- DKK3 (dickkopf Wnt signaling pathway inhibitor 3)
- DOK5 (docking protein 5)
- DPYSL3 (dihydropyrimidinase like 3)
- ENC1 (ectodermal-neural cortex 1)
- EPAS1 (endothelial PAS domain protein 1)
- ESM1 (endothelial cell specific molecule 1)
- FABP4 (fatty acid binding protein 4)
- FABP6 (fatty acid binding protein 6)
- FILIP1L (filamin A interacting protein 1 like)
- FLT1 (fms related receptor tyrosine kinase 1)
- GJA1 (gap junction protein alpha 1)
- GLUL (glutamate-ammonia ligase)
- GPNMB (glycoprotein nmb)
- GREM1 (gremlin 1, DAN family BMP antagonist)
- HOXB2 (homeobox B2)
- HSPA6 (heat shock protein family A (Hsp70) member 6)
- IGFBP5 (insulin like growth factor binding protein 5)
- ISOC1 (isochorismatase domain containing 1)
- KCNJ2 (potassium inwardly rectifying channel subfamily J member 2)
- KDR (kinase insert domain receptor)
- LOC100505650
- LPAR6 (lysophosphatidic acid receptor 6)
- MAN1A1 (mannosidase alpha class 1A member 1)
- MEIS1 (Meis homeobox 1)
- MEIS2 (Meis homeobox 2)
- MMP12 (matrix metallopeptidase 12)
- MXRA5 (matrix remodeling associated 5)
- NDRG1 (N-myc downstream regulated 1)
- NELL2 (neural EGFL like 2)
- NID1 (nidogen 1)
- NPTX2 (neuronal pentraxin 2)
- NREP (neuronal regeneration related protein)
- NRGN (neurogranin)
- PDGFC (platelet derived growth factor C)
- PEG3 (paternally expressed 3)
- PIK3CA (phosphatidylinositol-4,5-bisphosphate 3-kinase catalytic subunit alpha)
- PLCB1 (phospholipase C beta 1)
- PLPP3 (phospholipid phosphatase 3)
- POSTN (periostin)
- PPFIBP1 (PPFIB scaffold protein 1)
- RFTN1 (raftlin, lipid raft linker 1)
- RGCC (regulator of cell cycle)
- RGS5 (regulator of G protein signaling 5)
- RNASE1 (ribonuclease A family member 1, pancreatic)
- RNF128 (ring finger protein 128)
- S100A9 (S100 calcium binding protein A9)
- SAT1 (spermidine/spermine N1-acetyltransferase 1)
- SCGB1D2 (secretoglobin family 1D member 2)
- SCGB2A1 (secretoglobin family 2A member 1)
- SERPINF1 (serpin family F member 1)
- SIRPA (signal regulatory protein alpha)
- SLC2A3 (solute carrier family 2 member 3)
- SMC1A (structural maintenance of chromosomes 1A)
- SPARC (secreted protein acidic and cysteine rich)
- SPARCL1 (SPARC like 1)
- STC1 (stanniocalcin 1)
- SULF1 (sulfatase 1)
- SYT1 (synaptotagmin 1)
- TMEM158 (transmembrane protein 158)
- TNFSF4 (TNF superfamily member 4)
- TRIM13 (tripartite motif containing 13)
- TRIM2 (tripartite motif containing 2)
- UBE2J1 (ubiquitin conjugating enzyme E2 J1)
- VEGFA (vascular endothelial growth factor A)
- VTCN1 (V-set domain containing T cell activation inhibitor 1)
- XIST (X inactive specific transcript)
- ZFPM2 (zinc finger protein, FOG family member 2)
- ZNF589 (zinc finger protein 589)
- ZNF91 (zinc finger protein 91)

Decreased expression (77):
KRT17, BASP1, ME1, LTF, SET, CIT, AQP3, KIF14, TAF15, PTP4A2, RPS11, CD59, PLK1, EIF1AY, DEFB1, SIK1, STOM, KRT10, PTER, PCLAF, SORD, GRB14, HOXC6, CHPT1, UBE2S,
EVL, BUD23, BIN1, NPC2, LANCL1, ALDH1A1, NUP98, MLF1, CLPTM1, KRT7, CDKN1C, PPIF, RPS4Y1, NRIP1, BMI1, MARCKS, EGR3, MRPS2, IMPA2, KRT14, IGFBP4, PRMT1, AKR1B1, CA12, SLC27A2,
EREG, PLAC8, CXCL12, MRPS30, TACSTD2, GTPBP4, ASAH1, SCEL, DKK1, AK1, DDX3Y, TRAPPC3, IGHM, CD24, KDM5D, PTGES, CTTN, ITPR3, TFF1, DHCR24, FOLR1, SFN, JPT1, CDC20, PROM1,
CYP1B1, NPY1R

Set: BRD-K25536815_-666_MCF7_24.0_h_10.0_um
